Gene list: CPC006 HA1E 6H-BRD-K56411643-10.0
Species: Homo sapiens
Database: Enrichr library LINCS L1000 Chem Pert
Set type: genes differentially expressed after treatment with a drug or compound
Resource: https://clue.io/

Up-regulated or higher (189):
PHGDH REEP5 UBE3B PKP3 DHPS CCR9 CCDC25 ARHGEF3 PTN PNLIPRP2 DHRS12 GPR22 NR0B2 RNF34 ABCC6 OR10H2 HCRT POU5F1P4 NOTCH1 LAP3 UTP14A REEP4 ARHGAP19 HAUS5 URI1
POLD4 CLDN7 EPS8 CPD ATP6V0E1 CD44 CDH3 IGHM HIGD2A CCDC144A ESR1 ACTG1 ATAD2 FOXC2 APOE EML3 BBX CEP170 CTF1 B4GALT4 INVS ITGB3 EPM2A UTP25 EDA
DUSP5 DTNA HAVCR1 AASS CHMP1B HCG4B APOOL TRIM13 ETV2 FERRY3 RITA1 PLS1 ATP11A KLHL26 APBA1 HSD17B11 PRCP CACNA1G CACNG5 HEMK1 EPS8L2 ERG HOMER2 BCLAF1 DVL1
AMZ2 ALDH3A1 PWP1 IFT122 NR2F6 MELK ADCY2 ARHGAP35 STIMATE GNAI3 NPTX1 ADH5 DDX52 ZNF586 HSPH1 AKAP9 SOX11 ZC3H7B CDV3 CCND1 TMEM97 HNF4G IMPG1 AURKA TANK
HIC2 GPR107 CBLL1 ACO2 PPCDC MNAT1 APOO FOSL2 E2F2 GTF2H3 HIGD1B CALM3 RPAIN NPEPL1 NKAPD1 AKAP8L DGCR11 NREP EN1 TBC1D1 PLCE1 CDC40 PDGFRA UBE2C LDLRAP1
ANAPC13 KHDRBS1 FBXL12 FOXRED2 SIRT3 ABCA4 AP2S1 CDC27 FAM168B PTPRC GRN ARHGAP22 EPHA3 NTRK2 BSPRY C11orf71 CCL25 ZNF174 DMTN AK2 CNPY2 PSIP1 EPOR PTK2B ZNF10
REG1CP VWA7 DERA SPACA9 FAM149B1 HLF HSP90B1 AQP1 CCNB2 TAF4 UBQLN2 ASRGL1 ARL4C PTMA MPC2 HNRNPM BIRC2 DICER1 CRELD2 FLJ42627 ARL6IP1 RHOV ST3GAL6 GYS1 UGT8
ARHGAP33 EIF1AX JPT2 CEP76 CAPRIN1 FBL DDX18 PAX4 CAPN10 ANXA4 CACNG4 NPTN COL1A1 TLCD3A

Down-regulated or lower (125):
GRIN1, ACAA1, IKBKE, HS6ST1, BCL6, DYNLL1, SATB1, ENOPH1, PSME2, TXNL4B, CD8B, EIF5A, PTGER4, RNPS1, ITIH4, FAM117A, DTX3, ACAT1, ARL1, ALDOA, BCAR3, CTAG2, ALX4, ABCG1, KLHL22,
TMEM230, SIRAL2, ARHGAP33, CCL18, ENPP1, BHMT2, HGF, RPN1, BEX4, APMAP, EEF1G, CCL4, CENPM, STAT5B, OXA1L, CNOT4, LYRM1, H2BC5, POP4, ADD3, ATXN1, COPB2, CCN2, EIF5, TP53BP1,
H2AC8, FRMD8, ASB1, EGFR, CISD1, DOCK6, ALDH9A1, ALPL, GPD1, ATP6V1D, FKBP4, NRP1, YRDC, CLEC1B, CDC42BPA, HAND2, EIF2B1, ARHGAP26, KHDC4, KIF14, ATP2B1, ARHGAP32, ESRRA, CLUL1, NOS2,
CDC14B, PPIA, GUCA2B, CPNE6, USP6NL, LSR, DEGS1, RECK, CEP135, CD1E, AHI1, RTN2, CACNA1I, ABCE1, PPP2R5D, ATF6, FXYD7, AICDA, RASA1, PIK3R4, PLAAT1, ADCK2, TRMT5, CALM1, RAB31,
CLEC7A, RALA, COASY, CYP2A7, JMJD6, CSPG4, RXYLT1, DUSP3, CTSD, CTSE, GCNT3, DCAF16, DCAF8, MAPKAPK2, PLEKHH3, BLMH, EYA2, NUS1P3, BBIP1, HROB, DDX3X, HLA-DRA, AUP1, DAB1, DKK3
